Organism: Homo sapiens
Source: Enrichr library LINCS L1000 Chem Pert
Set type: genes differentially expressed after treatment with a drug or compound
Resource: https://clue.io/

Up-regulated or higher (11):
ACO2 XPO7 DHRS12 LCOR GPATCH8 TIMM9 GABRP AP3S2 CCNC DENR ERG28

Down-regulated or lower (19):
- HNRNPH3 (heterogeneous nuclear ribonucleoprotein H3)
- NTRK2 (neurotrophic receptor tyrosine kinase 2)
- MLNR (motilin receptor)
- TBPL1 (TATA-box binding protein like 1)
- PLXNA1 (plexin A1)
- AMDHD2 (amidohydrolase domain containing 2)
- AKAP13 (A-kinase anchoring protein 13)
- OR10J1 (olfactory receptor family 10 subfamily J member 1)
- MLEC (malectin)
- IDUA (alpha-L-iduronidase)
- CLN8 (CLN8 transmembrane ER and ERGIC protein)
- MBNL1 (muscleblind like splicing regulator 1)
- POU3F2 (POU class 3 homeobox 2)
- ZNF821 (zinc finger protein 821)
- OR2B2 (olfactory receptor family 2 subfamily B member 2)
- RBMS1 (RNA binding motif single stranded interacting protein 1)
- PLXDC1 (plexin domain containing 1)
- PPP2R5D (protein phosphatase 2 regulatory subunit B'delta)
- LMO4 (LIM domain only 4)

Gene list: CPC020 PC3 6H-BRD-K02123250-10.0
